# Voclosporin Tacrolimus Secretion Islets GSE156903 2

Organism: Homo sapiens
Source: Enrichr library RNAseq Automatic GEO Signatures Human
Set type: genes differentially expressed between conditions of a GEO RNA-seq study

Up-regulated or higher (250):
ABCA1, AC006011.4, AC009060.2, AC013264.1, AC090498.1, ACKR2, ACVR2B, AL513523.1, AL513523.2, ANGPTL2, ANKRD11, ANKRD52, ANP32B, ARHGAP33, ARID1A, ARNT, ATG16L2, ATOH8, BAMBI, BCL2L1, BCL9, BEGAIN, BLOC1S3, BMPR1A, BMS1P16,
BRD3, BRF1, BTBD7, C8B, CAPS, CARHSP1, CASZ1, CBFA2T3, CBL, CCDC85C, CCNG1, CDC37L1, CDC42BPG, CECR2, CEP128, CERS2, CFL2, CHDH, CICP14, CLDN18, CLN8, CPEB2, CPT1A, CREBBP, CSK,
CTDSP2, CYREN, DCP1B, DCP2, DDAH2, DERA, DIP2C, DNAH1, DTNA, DTNB, DUSP10, EEF1A1P14, EGR4, EIF3H, EMP3, EPHB1, ESPL1, F12, FAM157A, FARP2, FBXL20, FBXO28, FFAR2, FHDC1, FO538757.1,
FOXA3, FOXK1, FOXO3, FOXP1, FSD2, FTH1P7, GIGYF1, GIPR, GLIS2, GOLGA6L5P, GOLGA8A, GPBP1L1, GPC2, GTF2A1, GTF2IP20, HECA, HESX1, HNF4A, HSPA2, ID3, IGF1, IKZF3, INIP, IQSEC2, IRAG2,
IRAK4, KCNK9, KDM4A, KDM4B, KDM6B, KIAA0930, KIF22, KLF13, KLHL18, KLHL24, KMT2D, LDB1, LDLRAD1, LMO2, LPXN, MAML1, MAP2K7, MAP3K6, MAPK11, MAPK4, MBD6, MCM7, MED18, MEIS1, MEPCE,
MID1IP1, MIEF1, MIR1199, MLLT1, MLLT6, MOB2, MOB3C, MSL2, MSX2, MUC12, NANOS3, NAP1L1, NBPF8, NELL2, NFIC, NGFR, NOL4L, NOL9, NPIPB5, NTRK1, OPA3, ORC6, OTUD7B, PABPC1, PALS2,
PFN1P2, PHC3, PHLPP2, PHRF1, PIAS4, PIDD1, PIGCP1, PLAGL2, PLEKHM1, POGK, POU2F1, PPP1R10, PPP1R7, PPP2R5D, PRPH, PRR14, PRR14L, PRR15L, PTMS, PTPRS, PURB, RAI1, RASA2, RASSF4, RBM15B,
RELL1, RFX7, RGPD6, RGS2, RHOU, RIPOR1, RIPPLY3, RMND5A, RNF168, RNF169, RNF38, RP1-130H16.18, RP11-2C24.9, RPL14P1, RPS18P9, RPS6KA5, RREB1, RTL10, SAMD1, SBSPON, SCMH1, SESTD1, SF3A2, SGMS1, SLC30A1,
SMAD7, SMARCD3, SMG1P7, SOCS2, SP6, SRCAP, SSTR5, STK35, STX6, SYF2, TAF5, TAF5L, TAF8, TAMALIN, TBC1D24, TCP11L1, TEN1-CDK3, THAP1, TIAM1, TMEM191A, TMEM268, TNRC18, TNRC6C, TP53INP1, TRIM56,
TRIM68, TUBD1, UBXN2A, UCK2, USF3, WASF2, WASH5P, YOD1, ZBTB3, ZBTB37, ZBTB7A, ZFHX3, ZFP41, ZNF232, ZNF284, ZNF347, ZNF350, ZNF43, ZNF485, ZNF629, ZNF646, ZNF652, ZNF736, ZNF766, ZSCAN22

Down-regulated or lower (250):
PCDH17 MSH5-SAPCD1 TSPAN3 COQ2 GJA3 PPM1K SCARB2 ZPLD1 MRC1 DLL3 LARGE2 CLSTN3 RIIAD1 MAGOHB DHRS13 ENPP2 YIF1B TCTN3 SPC25 SCG2 NEU1 SGSM3 CYB561 CCDC13 CDKL3
TP53I13 SEC23B FAM131A FBXO16 PCK1 MSANTD1 NAP1L5 AGA MFSD6L CCDC184 RP11-977G19.10 ATE1 GLT8D1 UNC13A NAGLU CIMIP2C CTU2 CCM2 GUSBP5 ATP2B1 KCNK12 CTA-246H3.8 TAC1 LGI2 IFT81
GFPT1 LRRC73 SORT1 TAT MAGEH1 G6PC2 GFUS CREM CCDC107 CCDC86 ADCK1 LDB2 SELENOK OXCT1 PC VDR B9D1 AP000275.65 GPR135 IRS2 GPR3 DAP DNAJA4 FASTK PEMT
RIMBP3C MYDGF FNDC9 AL513412.1 ARF1 NPTN RP1-95L4.4 SLC8A1 CAMTA1 FAM163A CTD-2554C21.2 FBXW5 ASB4 RPL15P3 MLIP FABP5P7 NUP210 CRELD2 MYOM1 MLLT11 ABCB8 TCF24 ELMO1 COPE RP11-176H8.1
RBM24 SELENOI YIPF2 MFSD1 E2F5 CHPF2 HSPB7 NUPR2 ZRANB2 IFT20 FOS RP11-724O16.1 TMEM218 VPS41 SPATA24 TECTA COPA IFT43 EPG5 CDO1 TRAPPC11 LRP11 EFCAB12 CNIH3 NPHP4
LSM7 PARD6A PAK6 CCDC138 TXNDC11 F13A1 G6PC3 VWA7 ACMSD KIF17 LMLN MAN1B1 KCNJ16 TRAPPC9 CFC1 C1orf56 AGFG2 SNRNP25 CNTN1 LRRC10B CCDC89 PRKAR1A SLC38A10 SYT4 MUC13
IARS1 HOPX MTMR7 SLC7A2 PITPNA RGS7 CLBA1 NCSTN TNFRSF19 DNAJC12 PRXL2C MTBP BUB1B-PAK6 SLC35A2 NSG2 SCFD2 ATG4A LMBRD1 MPV17 SYT16 RP11-460G11.2 SPCS1 KCNA5 SEC24D NCALD
SUN1 IAPP HSD17B12 TBC1D30 ALG1 PPP5C GPLD1 ICAM2 FABP5 CPE IFT172 RP11-20I23.1 ANXA7 TMED3 CELF3 KLHL41 IL36R SFXN2 EEF1A1P29 UQCRQ PER1 NDUFA5 GON7 CAMK2G COX7A2
MIA2 TDP2 DNAJC10 ANKRD23 TBL1X TMED10 NR4A3 ALPK3 PAM DIS3L2 ATP6AP2 SLC38A12 KIAA0319 SMOC1 SYT5 GPR180 C10orf143 P3H3 VGF SPICE1 CIAO2B HSPE1 LBH PDE1B SAMD3
RPN2 BDH1 MRPL17 CFAP61 PITPNM1 DGKG HSD17B10 ARL1 PPP1R1A GOLGA7B TBC1D22A TM9SF2 RPGRIP1L HSPBP1 CDC14B PDK4 RP11-50E11.2 CD46 MBOAT4 NR4A2 APBB1 BCKDHB ETV5 PTS GRAMD4

Study: GSE156903
